# GSE164874 5 V 7 PREDNISOLONE HUMAN

Organism: Homo sapiens
Source: Enrichr library RummaGEO DrugPerturbations 2025
Set type: genes differentially expressed after treatment with a drug or compound
Resource: https://rummageo.com/

Up-regulated or higher (540):
AARS1, ABHD2, ACOT1, ACTA2, ACTG2, ACTN1, ADAM12, ADAMTS9, ADAR, ADCY2, ADGRG1, ADGRG2, ADGRG6, ADGRL3, AFF1, AFF2, AFF3, AGTR1, AKAP12, ALCAM, ALDH18A1, ALDH1L2, ALDH2, ANKH, ANKRD42,
ANKRD44, ANKRD6, ANO10, ANTXR1, ANXA1, ANXA2, ANXA3, ANXA5, AOX1, AP2B1, APBB2, APLP2, APOL2, APP, ARF3, ARFGAP3, ARHGAP20, ARHGAP35, ARHGAP9, ASNS, ASS1, ATCAY, ATP10A, ATP1B1, ATP9A,
ATRN, ATRNL1, AXL, B4GALT5, BACE2, BACH2, BBOX1, BGN, BHLHE40, BICC1, BMP4, BOC, C1orf198, C1R, C1RL, C1S, C3orf70, C6orf89, CA7, CACNG5, CALR, CAMK1D, CAP1, CAPN2, CARS1,
CBLN1, CCDC80, CCN2, CCND1, CCPG1, CD44, CD99, CD99L2, CDH11, CDH15, CDH6, CDH8, CDKN2B, CDR2, CEMIP, CFB, CFH, CFI, CGNL1, CHL1, CHST3, CHST7, CHSY3, CKAP4, CLDN11,
CLMP, CNIH4, CNKSR3, CNN1, CNTN1, CNTN2, CNTNAP1, COL11A1, COL12A1, COL14A1, COL15A1, COL1A2, COL3A1, COL4A1, COL5A2, COL6A3, COL8A1, COL8A2, COLEC12, COPA, COPB2, COPZ2, COTL1, CPE, CPT1A,
CREB3L2, CRIM1, CTNND2, CTSB, CTSL, DAB2, DACT2, DAPK3, DCC, DHRS3, DKK1, DKK3, DLGAP1, DNAJB1, DNER, DNPEP, DPYSL2, DPYSL3, DRAM1, DSE, DSEL, DYNC1I1, EGFR, EMP1, ENC1,
ENSA, EPHA3, EPHA4, EPHA7, EPS8, EPSTI1, ERAP2, ERG, ERRFI1, ESYT2, ETV6, EXT1, F2R, FABP7, FAM114A1, FAM89A, FBLN5, FBN2, FBXL7, FGF18, FGFR2, FHL2, FIBIN, FILIP1L, FKBP9,
FLII, FLNB, FLRT2, FN1, FNDC1, FOSL2, FOXC1, FOXC2, FOXP1, FRMD4A, FSTL1, FZD1, GADD45B, GALNTL6, GAP43, GDF10, GDF6, GDF7, GFAP, GFPT2, GJA1, GLB1, GLG1, GLI3, GLIS3,
GLMN, GNAO1, GOLM1, GPC4, GPR107, GRB10, GREM1, GXYLT2, HAPLN1, HBEGF, HCLS1, HDLBP, HEPH, HERPUD1, HEXB, HGSNAT, HLA-C, HMCN1, HOXA6, HOXB6, HOXB7, HOXB8, HOXB9, HOXC6, HOXC8,
HSPA5, HTRA1, ICAM5, ICMT, ID4, IER3, IFITM1, IFITM2, IFNGR2, IFRD1, IGFBP7, IGFBPL1, IL13RA1, IL1R1, IL34, INHBA, INHBE, IRS2, ISM1, ITGA11, ITGB4, ITGB5, ITGBL1, ITIH5, ITSN1,
JRK, JUN, KCNA1, KCNE4, KCNK2, KCNMA1, KCNS1, KCTD1, KDELR3, KIF26B, KIF5C, KIRREL1, KLHL4, KLHL5, LAMB1, LAMC1, LAPTM4B, LASP1, LAYN, LDLR, LDLRAD4, LGR5, LONP1, LOX, LPIN1,
LPIN2, LRATD2, LRFN5, LRP1B, LRRC17, LRRC4, LRRC8C, LTBP1, LYVE1, LZTS1, MAF, MAML2, MANF, MAP1B, MCFD2, MCL1, MED13L, MEIS1, MGP, MICAL2, MICOS10-NBL1, MKX, MLEC, MMP14, MMP2,
MN1, MPZL1, MSRB3, MXRA5, MYCBP2, MYH10, MYH9, MYLK, MYO1B, MYO1D, MYO1E, NALF1, NCR3LG1, NEFL, NEO1, NEXMIF, NFIX, NHS, NIBAN1, NLGN4X, NNMT, NOTCH2, NRG1, NRP2, NSG2,
NT5E, NTRK3, NUCB2, NUPR1, OLFML3, OOSP1, OS9, OSBPL10, OSMR, OTUD7B, P3H1, P4HA3, PAPSS2, PARVA, PCDHGB4, PCYT1A, PDE3A, PDE4A, PDIA3, PDIA4, PDIA5, PDPN, PDZRN4, PEA15, PERP,
PIEZO2, PKN1, PLP1, PLPP4, PLPP6, PLPPR2, PMEPA1, PNMA2, POGLUT2, PPIB, PPIC, PPP3CA, PPP4R1, PRAF2, PRDM16, PRDM6, PRKCA, PROS1, PRRX1, PRSS12, PRSS23, PRSS35, PSAT1, PTN, PTPN3,
PTPRZ1, PTTG1IP, PXDN, RAB15, RAB23, RAB29, RAB31, RAB36, RAI14, RASGRP3, RBBP7, RCAN1, RCBTB2, REXO2, RFTN1, RFX4, RGS3, RGS4, RGS5, RHBDL3, RHOBTB1, RHOJ, RHOU, RHPN2, RIMS3,
RIN2, ROBO1, RPN1, RPN2, RPS6KA2, RTN1, RUNX1, S100A10, S100A11, SARS1, SCD, SCG2, SCGB1D1, SCRG1, SCRN1, SCUBE1, SDC4, SEC24D, SEC31A, SEL1L3, SEMA5A, SERPINE1, SERTAD4, SFRP4, SFXN5,
SGK1, SGPL1, SH3BP5, SH3D19, SH3PXD2B, SIPA1L1, SIRPA, SLAIN1, SLC1A3, SLC1A4, SLC25A23, SLC2A5, SLC35F1, SLC35F6, SLC39A14, SLC3A2, SLC41A1, SLC5A3, SLC7A1, SLC7A6, SLFN11, SMOC2, SNX3, SOCS3, SOX9,
SP140L, SPARC, SPINT2, SPSB1, SQSTM1, SRRM4, ST8SIA1, ST8SIA6, STARD8, STAT3, STK32B, STT3A, SULF1, SULF2, SUMF2, SUSD5, SV2A, SYNM, SYS1, SYT12, TAC1, TAGLN, TBL1X, TENM2, TENM3,
TENT5C, TES, TGFB3, TGFBI, THBD, THBS1, THBS2, THBS3, THSD4, TIMP2, TIMP3, TM4SF1, TMBIM6, TMEM132B, TMEM200B, TMEM200C, TMEM248, TMEM26, TMEM43, TNFRSF10B, TNFRSF10D, TNFRSF19, TNFRSF1A, TNNC1, TNS3,
TOX, TPBG, TPM1, TPM4, TPST1, TRAM2, TRIB1, TRIL, TRIM22, TSC22D1, TSLIG3A, TSPAN2, TSPAN5, TTC28, TTC39B, TWIST1, TXNDC12, TXNDC15, TXNDC5, UCHL1, UNC5C, USP4, VANGL1, VCL, VMP1,
VOPP1, WLS, WNT16, WWC3, XBP1, XRCC4, YWHAH, ZDHHC9, ZIC1, ZIC2, ZIC4, ZIC5, ZNF185, ZNF521, ZNFX1

Down-regulated or lower (1021):
AASS, ABAT, ABCA1, ABCA9, ABCC12, ABCC5, ABCC9, ABCG1, ABLIM2, ABLIM3, ABRAXAS1, ACACB, ACCS, ACKR3, ACOT11, ACTC1, ACTN2, ACVR2A, ACVR2B, ADAM28, ADAMTS1, ADAMTS16, ADAMTS17, ADAMTS20, ADAMTS5,
ADARB1, ADAT2, ADGRB1, ADGRD1, ADGRE5, ADGRG5, ADSL, AFAP1L1, AIF1L, AIFM1, AK9, AKAIN1, AKAP1, AKAP4, AKNAD1, AKR1B1, AKR1C1, AKR1C2, AKR1C3, ALDH4A1, ALPK3, ALS2CL, AMIGO1, AMOT, AMPD3,
ANGEL1, ANGPTL6, ANK1, ANK2, ANKLE1, ANKRD44, ANKS1A, ANO5, ANTXR2, APEX1, APH1B, APLNR, APOBEC2, APOL5, ARGLU1, ARHGAP32, ARHGAP4, ARHGEF6, ARK2C, ARPP21, ARRDC4, ASB2, ASB4, ASIC4, ATP1A4,
ATP2A1, ATP2A2, ATP2B3, AZIN2, B3GALT2, BCAS1, BCL11A, BCL11B, BCL2L13, BCL6, BCL6B, BCL7A, BDH2, BECN2, BEST3, BIN1, BKGD, BLCAP, BMF, BNIP3, BPHL, BRD3, BTN3A3, BTRC, C10orf71,
C11orf71, C12orf76, C14orf180, C15orf40, C1orf105, C1QTNF3, C2CD3, C3orf52, C4orf54, CA6, CACNA1S, CACNA2D1, CACNA2D4, CACNB1, CACNG1, CAMK2A, CAPN3, CAPN6, CARNS1, CASP9, CASQ2, CASS4, CASZ1, CAV3, CAVIN4,
CBFA2T3, CCDC54, CCDC88C, CCIN, CCNDBP1, CCNE1, CCNG2, CCNL2, CD247, CD34, CD36, CD37, CD8B, CDC25B, CDC25C, CDC42EP2, CDH15, CDH19, CDK8, CDON, CECR2, CELF2, CFAP20DC, CFL2, CHCHD3,
CHD4, CHD7, CHODL, CHRFAM7A, CHRNA1, CHRNA9, CHRNB1, CHRND, CHRNG, CILP, CKM, CLASP1, CLCN5, CLMN, CLNS1A, CNGA3, COA4, COBL, COBLL1, COL19A1, COL21A1, COL23A1, COL25A1, COL2A1, COL5A3,
COL6A6, COLGALT2, CORO7-PAM16, CPLX4, CPVL, CRPPA, CRTAC1, CRYAB, CRYZL1, CS, CSNK2A2, CSRP2, CSRP3, CTDSPL, CXCL10, CXCL12, CXCR4, CYP27C1, CYYR1, CZIB, DAAM1, DACH1, DAPK1, DAPK2, DAZL,
DBNDD1, DBX1, DCAF16, DCHS2, DCN, DCX, DDI2, DDX24, DDX39B, DECR1, DEPP1, DEPTOR, DGKD, DHODH, DISP1, DLK1, DMD, DMRTC2, DNAAF3, DNAH17, DNAH8, DNAJC5, DNMBP, DNMT3A, DNMT3B,
DNMT3L, DOCK6, DOCK9, DOK3, DOP1B, DRC4, DRC8, DUSP22, DYDC1, DYRK1A, E2F8, EARS2, EBF3, ECHDC2, ECI2, ECPAS, EDA, EDN3, EGF, EGFL6, EGLN3, EHBP1L1, EHHADH, EIF2B5, EIF3D,
EIF4E2, EIF4EBP2, ELOVL2, EMCN, EML6, EMP2, EN2, ENDOD1, ENO3, ENPEP, ENPP4, ENPP6, ENTPD2, EPB41L3, EPB41L5, EPCIP, EPHA6, EPHB1, ERBB3, ERC2, ESRP1, ESYT3, EXD3, EYA2, EYA4,
EZH2, EZR, F11R, F8, FABP3, FAM117A, FAM13C, FAM43A, FAM78A, FANCD2, FBL, FBN3, FBXO10, FBXW7, FGD4, FGF10, FGF13, FGF7, FGF9, FGFR4, FILIP1, FITM1, FKBP3, FLRT3, FLVCR2,
FMNL3, FMR1, FNDC5, FOXD3, FOXD4L3, FOXD4L5, FOXN4, FOXO4, FOXP2, FREM1, FREM2, FRMD3, FRMPD1, FRY, FSHR, FSTL4, FUS, FXR1, FYN, FZD4, FZR1, GABRB2, GABRB3, GATM, GCH1,
GGA2, GIT2, GJA5, GJD2, GLE1, GLUL, GMPR, GNB3, GOLGA6L9, GOLGA8A, GOLGA8B, GPAT3, GPC3, GPR37, GPRIN3, GRAMD1B, GREB1, GRHL2, GRIK5, GRIP2, GRK3, GRK7, GSG1, GSTA4, GSTZ1,
GTF2IRD1, GUCY2C, GYG1, GYG2, H1-0, HADH, HEMK1, HEY1, HEY2, HEYL, HHIP, HIF3A, HIPK3, HJV, HMBOX1, HMGA1, HNRNPA1, HOMER2, HOOK1, HOOK2, HOXA1, HOXC11, HPSE2, HRC, HSP90AB1,
HSPB3, ICOSLG, IFIT1, IFT172, IGDCC3, IGDCC4, IGF2, IGF2BP1, IGF2BP2, IGSF1, IGSF11, IGSF22, IGSF9B, IL1RAPL2, ILF3, IMPA2, INKA2, IP6K3, IRX3, ITGA6, ITGA7, ITGAD, ITGB6, JAM2, JAM3,
JARID2, JPH1, JPH2, KANK4, KATNBL1, KBTBD11, KCNC3, KCND3, KCNE3, KCNJ12, KCNMB3, KCNS3, KDM1A, KDM3A, KHNYN, KIAA1549, KIF17, KIF1B, KIF24, KLF5, KLHDC4, KLHL13, KLHL14, KLHL31, KLHL40,
KLHL41, KLK1, KMT2D, KNDC1, KREMEN1, KRT40, KRTAP3-2, KY, L1TD1, LAD1, LARP4B, LBX1, LDB3, LETMD1, LGI2, LIMCH1, LIN28B, LINC02798, LMO7, LMOD3, LOC102724023, LPA, LRIG1, LRRC14B, LRRC39,
LRRC3B, LRRFIP1, LRRN1, LRTM1, LSP1, LTA4H, LTK, LUC7L, LUC7L3, LYPD6B, LYSMD4, MACROH2A2, MAMDC2, MAML3, MAMLD1, MAMSTR, MAPK15, MAT2A, MB, MCF2L, MDM4, MED30, MEF2A, MEF2C, MEF2D,
MEGF10, MEOX1, METTL17, MICAL1, MICAL3, MIDEAS, MKRN3, MLIP, MLLT3, MOAP1, MPP2, MRAP2, MRLN, MRNIP, MRPL45, MRPS25, MRPS5, MRRF, MSTN, MTERF2, MTHFD1, MTMR4, MTOR, MTR, MTSS1,
MTTP, MUSK, MUSTN1, MYBPC1, MYBPC2, MYBPH, MYC, MYCBP, MYF5, MYF6, MYH13, MYH14, MYH2, MYH3, MYH7B, MYH8, MYL1, MYL11, MYL3, MYL4, MYL5, MYL6B, MYLK2, MYLK3, MYLK4,
MYMX, MYO10, MYO15B, MYO16, MYO18A, MYO18B, MYO7A, MYOD1, MYOF, MYOG, MYOM1, MYOM2, MYOM3, MYOT, MYOZ2, MYPN, MZF1, N4BP3, NACA, NASP, NAT10, NAV2, NCALD, NCAM1, NCOA1,
NDRG1, NDRG2, NDUFA10, NDUFB9, NEB, NECTIN1, NEDD4L, NELL2, NES, NEURL1, NFRKB, NFYA, NGFR, NHSL1, NINL, NIPSNAP3B, NIT2, NKAIN2, NKAIN4, NLRP4, NNAT, NONO, NOP14, NOP56, NPC1,
NPEPL1, NPEPPS, NPNT, NPRL3, NR1H3, NR2E3, NR3C2, NR6A1, NRARP, NRCAM, NRK, NSD2, NT5C2, NTF3, NTNG2, NUDT13, NUP210, OAS1, OBSCN, OGG1, OLA1, OLFML2A, ONECUT2, OPCML, OPN3,
OR2H2, OSBP2, OTUD4, OXTR, P2RX1, P3H2, PA2G4, PAAF1, PABIR2, PABPC4, PABPN1, PAFAH2, PALD1, PALMD, PAMR1, PANK1, PAPLN, PARM1, PARP1, PARVB, PAX2, PAX7, PBX2, PCBD2, PCDHB5,
PCGF3, PCSK6, PDCD4, PDE1B, PDE1C, PDE4D, PDE4DIP, PDE6B, PDGFA, PDHA1, PDLIM3, PDPK1, PECAM1, PEG10, PEG3, PEX2, PFKM, PGA3, PGA4, PGAM2, PGM5, PHF8, PHKA1, PHYHD1, PI15,
PIF1, PIK3R1, PITRM1, PITX2, PKHD1, PKP1, PLA2G4C, PLAGL1, PLBD1, PLCE1, PLCH2, PLEKHH1, PLGLB1, PLXNA2, PLXNC1, PM20D2, PMPCB, POLA2, POLE, POLG2, POLR1D, POLR1E, POU3F1, POU6F2, PPARGC1A,
PPARGC1B, PPFIA4, PPFIBP2, PPM1E, PPM1L, PPME1, PPP1R1A, PPP1R3A, PPP1R3B, PPP1R3C, PPP1R9A, PQBP1, PRDM11, PRDX5, PRG2, PRIMPOL, PRKAA2, PRKAG3, PRKCB, PRKCQ, PRKCSH, PRL, PROB1, PROSER1, PROX1,
PRR32, PRXL2A, PSEN2, PSME1, PTGDR2, PTGES3L, PTGR1, PTPN21, PTPRD, PXDN, PYGM, RAC2, RAD54L, RAG1, RAI1, RALGPS2, RAMP3, RAPH1, RAPSN, RASGRP2, RASSF3, RASSF4, RBFA, RBFOX1, RBFOX2,
RBM20, RBM24, RBMX, RCSD1, RD3, REEP1, RELL1, RGL4, RGMA, RINL, RIPOR2, RMND5A, RMND5B, RNASE3, RNF113A, RNF125, RNF144B, RPAIN, RPL10A, RPL11, RPL12, RPL14, RPL17-C18orf32, RPL19, RPL22L1,
RPL23, RPL26, RPL32, RPL35, RPL38, RPL4, RPL41, RPL5, RPL7A, RPRD1B, RPRM, RPS15A, RPS27, RPS4X, RPS6, RPUSD4, RRAGD, RREB1, RSKR, RSL1D1, RSPO1, RTL1, RTTN, RUNX1T1, RXRG,
RYR1, RYR2, RYR3, S1PR3, SAMD13, SASH1, SATB1, SCARA5, SCML4, SCN4A, SCN7A, SCN9A, SEC14L5, SEMA3D, SEMA3G, SEMA4D, SEMA6A, SEMA6D, SEPSECS, SEPTIN4, SERINC5, SERPINB9, SERPINE2, SETD4, SETD6,
SFRP2, SGCD, SGCG, SHISA6, SIAH3, SIM1, SIM2, SIX2, SIX6, SLC15A2, SLC16A10, SLC17A5, SLC24A3, SLC24A4, SLC25A37, SLC29A1, SLC2A12, SLC35E3, SLC35G1, SLC47A1, SLC4A4, SLC5A1, SLC6A13, SLC7A2, SLCO1A2,
SLF2, SLN, SLTM, SMAD3, SMARCC1, SMARCC2, SMOC1, SMPX, SMTNL1, SMTNL2, SMYD1, SNCG, SNRNP200, SNTB1, SOAT1, SOCS4, SORD, SORL1, SOX6, SOX8, SPAG6, SPARCL1, SPATA7, SPEF2, SPG21,
SPIDR, SPMAP1, SPON1, SPON2, SPRR2F, SPRY2, SPTAN1, SPTB, SRGAP2, SRL, SRRM1, SRSF5, SRSF6, SSBP2, SSRP1, ST6GAL1, STAC3, STARD13, STC1, STK26, STK31, STOX2, STRA6, STRA8, STRADB,
STS, STUM, STX11, STX16, STXBP6, STYXL2, SULT1A1, SULT1C4, SUPV3L1, SVIL, SYN2, SYNC, SYNE3, SYNPO2, SYPL2, SYTL2, SYTL3, TACC2, TAF4B, TARS3, TBC1D1, TBC1D10C, TBC1D8, TBX1, TBX15,
TBX3, TCAF1, TCAF2, TCEA3, TCEAL1, TCHP, TDO2, TDP1, TEAD4, TECRL, TEDC2, TELO2, TEX14, TFCP2, TFPI, THEM4, THG1L, TLN2, TLR5, TMC6, TMCC3, TMEM120A, TMEM131, TMEM131L, TMEM169,
TMEM170A, TMEM182, TMEM220, TMEM38A, TMEM52, TMEM97, TMOD1, TMPRSS4, TMTC1, TNFAIP2, TNFAIP3, TNFSF4, TNIK, TNNC2, TNNI2, TNNI3, TNNT1, TNNT2, TNNT3, TP63, TPD52L1, TPM2, TRAK1, TRDN, TRIM45,
TRIM54, TRIM55, TRIM63, TRIM7, TRIM71, TRIM72, TRIO, TSHZ3, TSPAN12, TSPAN33, TTC7B, TTLL4, TTYH2, TUBA4A, TXLNB, UBE2E3, UBE2G2, UBE3D, UBE4B, UCN3, UCP2, UCP3, UGT3A1, UNC45B, USP13,
USP28, USP43, USP6, USPL1, UXT, VAMP1, VCF2, VDAC2, VGLL2, VN1R5, VSTM4, VWCE, VWDE, WDR27, WDR44, WFIKKN2, WIPF3, WSB1, WSCD1, XIRP2, XPO4, YBX1, YEATS2, ZAP70, ZBTB18,
ZBTB40, ZBTB7C, ZC3HAV1L, ZCCHC4, ZEB2, ZNF160, ZNF266, ZNF280B, ZNF385C, ZNF395, ZNF438, ZNF496, ZNF555, ZNF556, ZNF558, ZNF589, ZNF622, ZNF7, ZNF789, ZNF831, ZNF90

Study: GSE164874
